# EC-18-TF61_0.1uM

Organism: Homo sapiens
Source: Harmonizome dataset NIBR DRUG-seq U2OS MoA Box Gene Expression Profiles
Set type: drug perturbation
Association: gene-drug perturbation associations by differential expression of gene following drug perturbation
Measurement: gene expression by RNA-seq

Dose=0.1uM, PF-429242, Site-1 Protease (S1P) Inhibitors targeting MBTPS1 (Novartis, 23661637)

Increased expression (3):
GNAS, ATP13A5, SLC6A3

Link: https://pubchem.ncbi.nlm.nih.gov/compound/23661637
